Organism: Homo sapiens
Source: Enrichr library LINCS L1000 Chem Pert
Set type: genes differentially expressed after treatment with a drug or compound
Resource: https://clue.io/

Up-regulated or higher (106):
ABCB9, ABR, ACKR4, ACO2, ADD3, ADRA1A, AGPAT1, AGRN, AHCYL2, AKAP9, AKR1C3, ALDH9A1, ALOX5AP, ANGEL2, ANKRA2, AOX1, AP2B1, APLNR, APOE, ARFRP1, ARHGAP28, ARHGAP35, ARPP19, ATF7IP, ATP2B2,
ATP5MG, ATP6V1F, AURKA, BATF, C11orf71, C1QA, C1QB, C6orf62, CA12, CALCRL, CCDC144A, CCDC59, CCNA1, CD8B, CDKN2A, CFH, CLEC1B, CNNM3, COPZ2, CORO1A, CYLD, DAG1, DNAH3, DSG2, DST,
FAM182B, FBXL12, FUT1, GORASP2, GRTP1, H2AC11, HERC6, HESX1, HSPG2, HSPH1, IDS, IFNA2, IL16, ITGA10, ITGB3, ITGB4, ITPK1, ITSN1, JAK3, JAM2, KEAP1, LEPR, LHX1, LOC220594, LSM14A,
MAP3K4, MARS1, MCOLN1, MELK, NFIB, NPAS2, NR0B1, NR0B2, NR2F6, OAT, OLFML2B, OPCML, PKP3, PLS1, PMP22, PNLIPRP2, PPIG, PRCP, RARB, RASA1, RETREG2, REX1BD, SNX6, WWC2, ZNF329,
ZNF783, ZNHIT6, ZSCAN12, ZSCAN16, ZYX, ZZEF1

Down-regulated or lower (59):
- CBX4 (chromobox 4)
- LPGAT1 (lysophosphatidylglycerol acyltransferase 1)
- TNFRSF21 (TNF receptor superfamily member 21)
- CCL5 (C-C motif chemokine ligand 5)
- PCLAF (PCNA clamp associated factor)
- CYP3A4 (cytochrome P450 family 3 subfamily A member 4)
- JADE2 (jade family PHD finger 2)
- FAM153A (family with sequence similarity 153 member A)
- ACTR2 (actin related protein 2)
- ALX3 (ALX homeobox 3)
- RFX5 (regulatory factor X5)
- PTPN1 (protein tyrosine phosphatase non-receptor type 1)
- HRH3 (histamine receptor H3)
- BPHL (biphenyl hydrolase like)
- SFN (stratifin)
- FGA (fibrinogen alpha chain)
- FTSJ1 (FtsJ RNA 2'-O-methyltransferase 1)
- ATP9A (ATPase phospholipid transporting 9A)
- UBE3C (ubiquitin protein ligase E3C)
- DMAC2L (distal membrane arm assembly component 2 like)
- PCM1 (pericentriolar material 1)
- CNOT6 (CCR4-NOT transcription complex subunit 6)
- BLK (BLK proto-oncogene, Src family tyrosine kinase)
- ADAMTS9 (ADAM metallopeptidase with thrombospondin type 1 motif 9)
- HLA-DMA (major histocompatibility complex, class II, DM alpha)
- IFNA14 (interferon alpha 14)
- DLK1 (delta like non-canonical Notch ligand 1)
- RUVBL1 (RuvB like AAA ATPase 1)
- EHMT1 (euchromatic histone lysine methyltransferase 1)
- SESN1 (sestrin 1)
- METRN (meteorin, glial cell differentiation regulator)
- MTMR2 (myotubularin related protein 2)
- TCEA2 (transcription elongation factor A2)
- CYP2A7P1 (cytochrome P450 family 2 subfamily A member 7 pseudogene 1)
- FAT1 (FAT atypical cadherin 1)
- GAPDH (glyceraldehyde-3-phosphate dehydrogenase)
- COPS2 (COP9 signalosome subunit 2)
- TUBB2A (tubulin beta 2A class IIa)
- TMCO1 (transmembrane and coiled-coil domains 1)
- ARID5B (AT-rich interaction domain 5B)
- ARHGAP25 (Rho GTPase activating protein 25)
- ELAVL1 (ELAV like RNA binding protein 1)
- CDK19 (cyclin dependent kinase 19)
- PKLR (pyruvate kinase L/R)
- HFE (homeostatic iron regulator)
- PTPRJ (protein tyrosine phosphatase receptor type J)
- CISD1 (CDGSH iron sulfur domain 1)
- MTCL1 (microtubule crosslinking factor 1)
- ZNF821 (zinc finger protein 821)
- HUNK (hormonally up-regulated Neu-associated kinase)
- SH3BP5 (SH3 domain binding protein 5)
- PARP1 (poly(ADP-ribose) polymerase 1)
- CEP76 (centrosomal protein 76)
- HUS1 (HUS1 checkpoint clamp component)
- PPP1R17 (protein phosphatase 1 regulatory subunit 17)
- GATA3 (GATA binding protein 3)
- LINC01565 (long independently transcribed non-coding RNA 1565)
- ZWINT (ZW10 interacting kinetochore protein)
- FAM149B1 (family with sequence similarity 149 member B1)

Gene set: CPC014 A375 6H-BRD-K75081836-10.0
